Tbx1 P19Cl6 during cardiomyocytes differentiation siRNA GSE79941
Mus musculus, Enrichr library RNA-Seq Disease Gene and Drug Signatures from GEO

Study: GSE79941
Set type: genes differentially expressed between conditions of a GEO RNA-seq study
Resource: http://www.ncbi.nlm.nih.gov/geo/

Up-regulated or higher (496):
Pclaf, 4833439L19Rik, Dpp3, Aak1, Aamp, Abcd3, Abhd2, Acat2, Acsl3, Actg1, Actr1b, Ago2, Akr1a1, Alg2, Ankrd52, Anp32e, Ap1g1, Ap2a2, Ap3d1, Aplp2, Appbp2, Arcn1, Arf1, Arf4, Arhgap35,
Arid1a, Arid3a, Arl5a, Arpc4, Atf2, Atp1b2, Atp2a2, Atp5mc3, Atp8b2, Atxn2l, Atxn7l3b, AW822252, Bahcc1, Baz2a, Bcl9, Bex2, Brap, Brd4, Calr, Calu, Camsap1, Canx, Capzb, Casc3, Cbx5,
Ccnd1, Ccnd2, Ccni, Ccnl2, Cct7, Cd24a, Cd59b, Cd81, Cdc42, Cdc42se2, Cdca7, Cdip1, Cdt1, Cdv3, Cenpb, Cfl1, Chaf1a, Chchd2, Chd4, Chpt1, Cks1b, Clptm1l, Clspn, Cmtm6, Cnih1,
Cnn2, Comt, Copa, Copb2, Copg1, Copz1, Crebbp, Creld2, Crk, Cse1l, Ctbp1, Ctnnb1, Ctnnd1, Cttn, Nopchap1, Dag1, Dazap1, Ddost, Ddx17, Ddx3x, Ddx6, Dek, Dennd5a, Derl3, Dgcr2,
Dhcr24, Dnaja1, Dnajb11, Dnajb6, Dnajc3, Dnm1l, Dpysl2, Dstn, Dynll2, Dynlt1b, Edem1, Eif2s3x, Eif4a-ps4, Eif4a1, Eif4enif1, Eif4g1, Eif4g2, Eif4h, Eif5a, Elovl5, Ep300, Etnk1, Fads1, Fads2, Fam53c,
Fam91a1, Far1, Fasn, Fdps, Flna, Flnc, Flywch1, Fscn1, Fth1, Fxr2, G3bp1, Galnt1, Gatad2a, Gclm, Gfpt1, Glipr2, GM10040, Erhrt-ps, Kpna2rt, Gm10240, Gm10259, H2-T27, Gm12669, Gm13370, Zfp1009,
Gm15459, Rpl35rt, Gm28036, Gm28439, Gm28661, Gm6863, Gm8113, Gm8797, Gm9794, GM9864, Gna13, Golga4, Gon4l, Got2, Gpat4, Gpbp1, Gpt2, Gpx4, H1f0, H3f3a, H3f3b, Hacd3, Hbp1, Hdac1, Hdlbp,
Hmga1b, Hmgb1, Hmgb3, Hnrnpa0, Hnrnpab, Hnrnph1, Hnrnpr, Hsp90aa1, Hsp90b1, Hspa5, Hspa8, Hsph1, Hyou1, Ide, Idh1, Ilf2, Ina, Ints7, Ipo4, Jarid2, Kdelr2, Kif24, Kif5c, Knop1, Kpna6,
Laptm4a, Larp4, Lars2, Ldlr, Lgalsl, Lin28a, Lin28b, Lin7c, Llgl1, Lmnb2, Lpcat1, Lrrc59, Luc7l2, Mafg, Man2a2, Manf, Map2k4, Map3k3, Map7d1, Mapk6, Marcksl1, Mat2a, Mcm2, Mcm4, Mcm5,
Mcm6, Mdh2, Men1, Mest, Mfap3, Mia2, Mib1, Midn, Mlf2, Mob1a, Morc2a, Morf4l2, Mrfap1, mt-Atp6, mt-Cytb, mt-Nd1, mt-Nd2, mt-Nd4, Mtmr4, Mtpn, Myl12a, Myl6, N4bp2, Nacc1, Nadk,
Nans, Narf, Nasp, Nbr1, Nes, Nlgn2, Noct, Nploc4, Nrbp1, Nrdc, Nup62, Oat, Osbp, P4hb, Pafah1b2, Paip1, Paip2b, Papola, Pdia3, Pdia4, Pdia6, Pebp1, Pecam1, Peg10, Pex19,
Pfn1, Pgd, Phc2, Phf20, Phf6, Pi4k2b, Pik3r3, Pja2, Plekha3, Plekha8, Plk4, Pnrc2, Polr2a, Pom121, Pop1, Ppia, Ppib, Ppp1cb, Ppp1cc, Ppp1r10, Ppp2ca, Ppp3cb, Prdx1, Prdx6, Preb,
Prkar2a, Prpf40a, Prrc2a, Prtg, Psip1, Psma4, Psmb2, Psmb4, Psmb7, Pspc1, Ptbp3, Ptms, Ptov1, Pum1, Pum2, Rab11fip3, Rab3gap1, Rab5b, Rab5c, Rad54l2, Raly, Ran, Rap1b, Rcc1, Rcc2,
Rfx7, Rhobtb3, Rnf10, Rnf44, Rnf7, Rnps1, Rpl13, Rpl15-ps3, Rpl17, Rpl18, Rpl18a, Rpl27-ps3, Rpl29, Rpl32, Rpl37a, Rpl37rt, Rpl39-ps1, Rpl6, Rpl7a, Rpl7l1, Rpl8, Rplp2, Rpn1, Rpn2, Rps10,
Rps13, Rps15, Rps16, Rps2, Rps21, Rps23, Rps25-ps1, Rps26, Rps26-ps1, Rps28, Rps29, Rps3a2, Rps6, Rrm2, Rsrp1, Rtf1, Rtl8b, Ryk, Samd4b, Sar1a, Saraf, Scd1, Scd2, Sdf2l1, Sec11a,
Sec23ip, Sec24c, Sec61a1, Sec61g, Sel1l, Selenos, Selenot, Serp1, Serpinh1, Sertad2, Setd1a, Setd2, Setd5, Sfpq, Sgip1, Sh2b1, Skp1, Slc38a6, Slc7a6, Slco1a6, Smad5, Smarca4, Smo, Sms, Snrnp70,
Snrpb, Snx4, Sod1, Sox2, Spcs3, Spred1, Sptan1, Srebf1, Srf, Srp14, Srp54b, Srp9, Srpk1, Srsf2, Srxn1, Ssbp3, Ssr2, Ssr3, Stard7, Stk38, Stk40, Stox2, Strn4, Stt3a, Sumo1,
Sumo2, Sumo3, Surf4, Syt11, Syvn1, Taf1, Taf7, Taldo1, T, Tceal8, Tcf20, Tcf3, Tcf4, Tfam, Tgfbr1, Tmbim6, Tmed7, Tmed9, Tnpo2, Tnrc6a, Top2b, Tor1b, Tpm4, Tra2b, Tram1,
Trim2, Trim71, Trp53inp1, Tsc22d1, Tspan3, Ttc3, Ttyh3, Tuba1a, Tubb3, Tut4, Txlna, Txndc11, Txndc5, Uba52, Ubc, Ube2b, Ube2r2, Ube4b, Ubfd1, Ubxn7, Ugcg, Ugdh, Uhrf1, Uso1, Usp37,
Utp14b, Vcl, Vcp, Wac, Wdr31, Wdr6, Ybx1, Ykt6, Ywhag, Ywhaz, Zc3h14, Zc3h7b, Zcchc14, Zdbf2, Zfp101, Zfp280b, Zfp512b, Zmiz2, Zfp260, Zswim8, Zyx

Down-regulated or lower (499):
Washc4 Aars1 Abi2 Acin1 Acsl4 Actb Adarb2 Adgra3 ADSS Aebp2 Afdn Aftph Ahctf1 Ahnak Ak4 Akap11 Akap12 Aktip Aldoa Alkbh5 Anapc5 Ankfy1 Ankrd11 Ankrd13c Ankrd17
Anp32a Anp32b Anxa2 Apoe Arid2 Arih1 Arl4c Arl8b Asns Atf1 Atf5 Atp6ap2 Atr Atxn3 AW551984 BC005537 Bcat1 Bdp1 Bhlhe40 Bhlhe41 Bnip3 Bnip3l Brd8 Bub1b C1qbp
Caprin1 Cbx3-ps6 Ccdc47 Cct3 Cct4 Cd2ap Cd2bp2 Cd63 Cdc42bpg Cdh1 Cdk6 Cds2 Celf1 Cep97 Cert1 Cfap20 Cggbp1 Chd1 Cited1 Ckap5 Clcn3 Clcn5 Clk1 Cltc Cmah
Cmtm4 Cnbp Coro2a Cpsf6 Csnk2a1 Ctnna1 Ctsb Ctsd Cxadr Dbf4 Dcp2 Ddb1 Ddx1 Ddx21 Ddx5 Dhx15 Dhx9 Diaph1 Dmxl1 Dnaja2 Dnajc13 Dnmt3b Dtl Dusp4 Dync1h1
E2f3 Eef1a1 Eef1b2 Eef1g Eef2 Egln1 Egln3 Eif3a Eif3c Eif3d Eif3h Eif4a2 Eif4b Emb Eno1 Eno2 Epcam Eps15 Ero1a Etv5 Ewsr1 Exo1 Ezr Fam168b Washc2
Fam76a Fat1 Fbxw11 Fem1b Flnb Fmr1 Fnbp1l Fnip1 Foxo3 Frem2 Ftl1 Fubp1 Fus G2e3 G3bp2 Gapdh Gars1 Gart Gdi2 Gja1 Glrx3 Gls Gm10052 Gm10123 Gm10163
Rps18-ps6 Gm10275 Atp6-ps GM13225 Gm13237 Gm13394 Gm14288 Gm14681 Gm15387 Gm15500 Gm21092 Gm29216 Gm5148 Gm5537 Gm5641 Rps7-ps3 Gm8355 Rps27a-ps3 Gm9843 Gnas Gnl3 Gnpat Grb10 Gtf2h1 Gtf2i
Gtpbp4 Gys1 Hat1 Hax1 Hdgf Heatr3 Hectd1 Herpud1 Hif1a Hif1an Hirip3 Hjurp Hk2 Hmgb2 Hmgcs1 Hmgn1 Hmgn5 Hmmr Hnrnpa1 Hnrnpa2b1 Hnrnpa3 Hnrnpd Hnrnpdl Hnrnpf Hnrnpk
Hnrnpl Hnrnpm Hnrnpu Hsp90ab1 Hspa4 Hspa9 Hspd1 Hus1 Huwe1 Iars1 Idi1 Impact Ino80d Insig1 Ipo5 Ipo8 Iqgap1 Itga6 Ivns1abp Iws1 Jade1 Jmjd1c Jph1 Jpt2 Kdm2a
Kdm3a Kdm5a Kdm5b Kif11 Kif1a Kif5b Klf6 Klhl24 Kpna2 Kpna3 Kpnb1 Kras L1td1 Lama5 Lamp1 Larp1 Larp7 Lars1 Ldha Loxl2 Lrpprc Lrrc58 Luzp1 Map3k2 Mapk1
Mapk1ip1l Mastl Matr3 Mcm3 Mcm7 Mdm4 Metap2 Mga Mid1 Mki67 Mkrn1 Mmgt1 Morc3 Mphosph8 Msantd4 Msi1 Msn mt-Co1 mt-Co2 mt-Co3 mt-Nd5 Mthfd1 Mthfd1l Mthfd2 Mybbp1a
Myh9 Nampt Nars1 Ncapd2 Ndrg1 Nedd4 Nemp1 Nfe2l1 Nfx1 Nid2 Nop58 Npepps Npm1 Nr6a1 Nucks1 Nucleolin Nup50 Nup93 Nus1 Obsl1 Odc1 Odf2 Otud4 P4ha1 Pa2g4
Pabpc1 Pafah1b1 Pank3 Pdk1 Pdzd4 Pfdn1 Pfkfb3 Pfkl Pfkm Pfkp Pgam1 Pgk1 Pgm2 Phc1 Phf10 Phf3 Gpi1 Pim2 Pkm Pkp2 Plekha1 Plekha2 Plod2 Plp2 Podxl
Pou5f1 Ppm1a Ppp2r1a Prdx2 Prkar1a Prkci Prmt1 Proser1 Prpf8 Pten Ptma Purb Rab14 Rab1a Rab6a Rab7 Rack1 Rai14 Rapgef6 Rbm25 Rbm3 Rc3h2 Reep3 Rest Rfc1
Rhob Rif1 Rlim Rock1 Rock2 Rpl13a Rpl14-ps1 Rpl15 Rpl19 Rpl21 Rpl22l1 Rpl23 Rpl23a-ps3 Rpl28 Rpl3 Rpl30 Rpl34 Rpl35a Rpl39 Rpl4 Rpl41 Rpl7 Rpl9 Rplp0 Rplp1
Rps11 Rps12-ps3 Rps12-ps4 Rps14 Rps15a Rps18 Rps19 Rps2-ps10 Rps27 Rps3a1 Rps3a3 Rps4x Rps6-ps4 Rpsa Rpsa-ps10 Sars1 Sash1 Sbno1 Scaf11 Scarb2 Seh1l Serbp1 Sesn2 Set Sf3b1
Sf3b2 Sf3b3 Sinhcaf Skil Slc20a2 Slc25a5 Slc2a1 Slc2a3 Slc38a2 Slc39a1 Slc39a10 Slc7a3 Slmap Smarcc1 Smc4 Smg1 Snrnp200 Snrpn Snx5 Snx6 Soat1 Sox11 Sp1 Sp3 Sparc
Sptbn1 Sqstm1 Srsf11 Ssr1 Stc2 Stk4 Stmn1 Strbp Stt3b Sub1 Sulf1 Supt16 Suz12 Syncrip Tbc1d15 Tbl2 Tcea1 Tcerg1 Tcp1 Tmed2 Tmem245 Tmem38b Tnks2 Tnpo1 Tnrc6b
Tns3 Top2a Tpd52 Tpi1 Tpm3 Tpr Tpt1 Tpt1-ps3 Trappc8 Trh Trio Trip12 Trpm7 Tuba1b Tubb5 Txnl1 Txnrd1 Ube2g1 Ube3a Ubr5 Ubr7 Ubtf Uck2 Usp14 Usp34
Usp47 Usp9x Utf1 Vamp3 Vat1 Vegfa Vldlr Vps35 Wasf2 Wdr35 Wdr43 Xiap Xpo7 Yap1 Ythdc1 Ywhaq Zc3h15 Zfas1 Zfp652 Zfp91 Zfp106 Zkscan17 Zfp568 Zzz3
